SU11274
Homo sapiens, PTMsigDB

Category: sites that change under a treatment, curated by PhosphoSitePlus

Proteins with sites that go down (7):
- GSK3A (glycogen synthase kinase 3 alpha): S21 down; PMID 20736484, 22322096
- LMO7 (LIM domain 7): Y323 down; PMID 20736484, 22322096
- RPS6 (ribosomal protein S6): S235 down; S236 down; S244 down; T241 down; PMID 20736484, 22322096
- AKT1S1 (AKT1 substrate 1): T246 down; PMID 20736484, 22322096
- MTOR (mechanistic target of rapamycin kinase): S2448 down; PMID 20736484, 22322096
- STAT5A (signal transducer and activator of transcription 5A): Y694 down; PMID 20736484, 22322096
- MAPK3 (mitogen-activated protein kinase 3): Y204 down; PMID 20736484, 22322096
